CPC015 HT29 6H-cgp 57380-10.0
Homo sapiens, Enrichr library LINCS L1000 Chem Pert

Set type: genes differentially expressed after treatment with a drug or compound
Resource: https://clue.io/

Up-regulated or higher (118):
PPP2R5D, CBLL1, CNOT8, SNCA, GRID2, OXA1L, FPGS, ATP5PF, AOX1, NBR1, KIDINS220, ASB4, SLC26A1, XPNPEP2, TAF4, NAV2, PSG3, CPA4, DOCK9, MAP2K2, DNAH9, CDK10, CMPK1, CDHR1, IL27RA,
FGFR3, ANKRD12, APOE, ZNHIT3, KAZALD1, MEIS3P1, STX1A, DEGS1, WWOX, CNOT3, COL8A2, ADH5, TMT1A, LHCGR, ARHGAP12, PPP1R7, PPFIBP1, ZNF79, DYRK2, IL22RA1, AMOT, ZNHIT2, NALF2, DPT, ZNF783,
TG, ANGPT2, HDC, LAMB4, C2CD5, DMP1, SLC27A3, ZNF821, NFIL3, CYP2J2, CYP2W1, KCND3, PPP1R14B, BMAL1, NCR3, IVD, COPS8, DCTD, MTMR7, MAIP1, GRM5, CCDC91, CRYZ, PSD4, TRPM3,
ABCD3, CASP1, TCP11L1, APOOL, CASP10, ZNHIT6, IGFBP1, DKFZP434A062, ARID4B, KCNQ2, BTBD2, MNAT1, PLXND1, ATP11A, ADCY2, JUN, FGF14, KCNK5, IFI44L, CMAS, ASRGL1, CPNE3, BTF3P11, OPRM1, NOX1,
DDX31, DDB2, DYNC2LI1, TRAM2, RBM15B, DCSTAMP, ALDH7A1, KLHL26, RFC5, TM4SF1, CLCNKB, TRIM13, CEP76, PIP4K2A, CD40, CTRB2, CCL25, MAPKAPK2

Down-regulated or lower (43):
AASS, AK2, AKR1B1, ARHGAP33, ARHGAP35, ASAH1, ATP5F1D, BAHD1, BMP1, BUB1, CADM4, CCL19, CD86, CD8A, CDH10, CHPF2, CIZ1, CLDN7, CNP, DAG1, DNAJC1, DNAJC22, DNTTIP2, EED, EEF1D,
EIF4B, EIF4E2, EIF5B, ELAC1, EN1, EPHA3, FKBP4, FOXJ3, GAS2, HCG4B, ITGA5, ITGA6, MAN2B1, PAPPA2, SH3BP5, TLR4, TNIP1, UBR5
